BE-59-WG31_0.01uM
Homo sapiens, Harmonizome dataset NIBR DRUG-seq U2OS MoA Box Gene Expression Profiles

Dose=0.01uM, 3-(4-Methyl-1H-imidazol-1-yl)-N-(4-methyl-3-((4-(pyridin-3-yl)pyrimidin-2-yl)amino)phenyl)-5-(trifluoromethyl)benzamide, Abl Kinase Inhibitors;Bcr-Abl Kinase Inhibitors;Inhibitors of Signal Transduction Pathways targeting ABL1 (Novartis, 10256418)

Link: https://pubchem.ncbi.nlm.nih.gov/compound/10256418
Set type: drug perturbation
Association: gene-drug perturbation associations by differential expression of gene following drug perturbation
Measurement: gene expression by RNA-seq

Increased expression (89):
- TIMP1 (TIMP metallopeptidase inhibitor 1)
- SNU13 (small nuclear ribonucleoprotein 13)
- FAU (FAU ubiquitin like and ribosomal protein S30 fusion)
- MT2A (metallothionein 2A)
- LGALS1 (galectin 1)
- S100A2 (S100 calcium binding protein A2)
- TMEM258 (transmembrane protein 258)
- UBC (ubiquitin C)
- S100A6 (S100 calcium binding protein A6)
- RPLP2 (ribosomal protein lateral stalk subunit P2)
- RPL36 (ribosomal protein L36)
- EIF3K (eukaryotic translation initiation factor 3 subunit K)
- UBA52 (ubiquitin A-52 residue ribosomal protein fusion product 1)
- RPS3 (ribosomal protein S3)
- NME1 (NME/NM23 nucleoside diphosphate kinase 1)
- COX6A1 (cytochrome c oxidase subunit 6A1)
- PSMB6 (proteasome 20S subunit beta 6)
- RPL30 (ribosomal protein L30)
- RPL28 (ribosomal protein L28)
- TIMM10 (translocase of inner mitochondrial membrane 10)
- NME1-NME2 (NME1-NME2 readthrough)
- RPP21 (ribonuclease P subunit p21)
- COX5B (cytochrome c oxidase subunit 5B)
- RNF181 (ring finger protein 181)
- NDUFA11 (NADH:ubiquinone oxidoreductase subunit A11)
- RPS5 (ribosomal protein S5)
- GSTP1 (glutathione S-transferase pi 1)
- OCIAD2 (OCIA domain containing 2)
- COX8A (cytochrome c oxidase subunit 8A)
- UPP1 (uridine phosphorylase 1)
- S100A11 (S100 calcium binding protein A11)
- PSMB3 (proteasome 20S subunit beta 3)
- UXT (ubiquitously expressed prefoldin like chaperone)
- JPT1 (Jupiter microtubule associated homolog 1)
- RPL8 (ribosomal protein L8)
- NDUFB9 (NADH:ubiquinone oxidoreductase subunit B9)
- RPL15 (ribosomal protein L15)
- BOLA2B (bolA family member 2B)
- MRPL41 (mitochondrial ribosomal protein L41)
- NDUFB11 (NADH:ubiquinone oxidoreductase subunit B11)
- NDUFC2 (NADH:ubiquinone oxidoreductase subunit C2)
- PFN1 (profilin 1)
- NDUFB7 (NADH:ubiquinone oxidoreductase subunit B7)
- COX4I1 (cytochrome c oxidase subunit 4I1)
- RPS15 (ribosomal protein S15)
- RPL10A (ribosomal protein L10a)
- RPS16 (ribosomal protein S16)
- PSMA7 (proteasome 20S subunit alpha 7)
- PRELID1 (PRELI domain containing 1)
- RPL35 (ribosomal protein L35)
- KRT18 (keratin 18)
- YIF1A (Yip1 interacting factor homolog A, membrane trafficking protein)
- NDUFS6 (NADH:ubiquinone oxidoreductase subunit S6)
- SSR4 (signal sequence receptor subunit 4)
- ITM2C (integral membrane protein 2C)
- RPS7 (ribosomal protein S7)
- ZNRD2 (zinc ribbon domain containing 2)
- NDUFB8 (NADH:ubiquinone oxidoreductase subunit B8)
- DDTL (D-dopachrome tautomerase like)
- TUBA1C (tubulin alpha 1c)
- CHCHD2 (coiled-coil-helix-coiled-coil-helix domain containing 2)
- MTLN (mitoregulin)
- TMEM205 (transmembrane protein 205)
- RPS19 (ribosomal protein S19)
- RPS2 (ribosomal protein S2)
- YWHAB (tyrosine 3-monooxygenase/tryptophan 5-monooxygenase activation protein beta)
- RPL18 (ribosomal protein L18)
- RPL18A (ribosomal protein L18a)
- HMGA1 (high mobility group AT-hook 1)
- MRPL55 (mitochondrial ribosomal protein L55)
- PTRHD1 (peptidyl-tRNA hydrolase domain containing 1)
- C12orf57 (chromosome 12 open reading frame 57)
- NNMT (nicotinamide N-methyltransferase)
- ATP5MC3 (ATP synthase membrane subunit c locus 3)
- SMDT1 (single-pass membrane protein with aspartate rich tail 1)
- RPS14 (ribosomal protein S14)
- METTL26 (methyltransferase like 26)
- TMBIM6 (transmembrane BAX inhibitor motif containing 6)
- TMEM147 (transmembrane protein 147)
- RNASE1 (ribonuclease A family member 1, pancreatic)
- S100A9 (S100 calcium binding protein A9)
- SERP1 (stress associated endoplasmic reticulum protein 1)
- NDUFAF8 (NADH:ubiquinone oxidoreductase complex assembly factor 8)
- EIF4EBP1 (eukaryotic translation initiation factor 4E binding protein 1)
- NDUFS7 (NADH:ubiquinone oxidoreductase core subunit S7)
- MRPL14 (mitochondrial ribosomal protein L14)
- IFITM3 (interferon induced transmembrane protein 3)
- PFDN2 (prefoldin subunit 2)
- MRPL13 (mitochondrial ribosomal protein L13)

Decreased expression (1):
- NFKBIA (NFKB inhibitor alpha)
